Organism: Homo sapiens
Source: Harmonizome dataset Carcinogenome Chemical Perturbation Carcinogenicity Signatures
Set type: small molecule perturbation
Association: gene-small molecule perturbation associations by differential expression of gene following small molecule perturbation
Measurement: gene expression by L1000 assay

Increased expression (22):
HOXA10, PRR15L, AMDHD2, CYCS, LCN2, HERC6, NUDT9, ABCC5, INPP4B, UBQLN2, IKBKE, HLA-DMA, PNKP, MAPKAPK5, KIF5C, ANO1, RRAGA, NOTCH1, KIF20A, IKZF1, CBR1, GPER1

Decreased expression (18):
KDM3A, CDC20, ITFG1, PCNA, SLC7A5, YME1L1, VDAC1, HERPUD1, PLK1, TLE1, TLCD3A, CDC25B, DDIT4, PRPF4, GLOD4, NRIP1, NFKBIA, TPBG

Gene list: CRCGN009_HEPG2_24H:M01
di(2-ethylhexyl)phthalate 40.0 um perturbation at 24 h in HEPG2 (Carcinogenome)
